Organism: Homo sapiens
Source: Enrichr library LINCS L1000 Chem Pert
Set type: genes differentially expressed after treatment with a drug or compound
Resource: https://clue.io/

Up-regulated or higher (59):
- SLC27A3 (solute carrier family 27 member 3)
- KCNK5 (potassium two pore domain channel subfamily K member 5)
- PCBD1 (pterin-4 alpha-carbinolamine dehydratase 1)
- CENPC (centromere protein C)
- NPHP4 (nephrocystin 4)
- FZR1 (fizzy and cell division cycle 20 related 1)
- RELB (RELB proto-oncogene, NF-kB subunit)
- XK (X-linked Kx blood group antigen, Kell and VPS13A binding protein)
- DKFZP434A062 (uncharacterized LOC26102)
- APBA1 (amyloid beta precursor protein binding family A member 1)
- IGHM (immunoglobulin heavy constant mu)
- ASRGL1 (asparaginase and isoaspartyl peptidase 1)
- CHAC1 (ChaC glutathione specific gamma-glutamylcyclotransferase 1)
- CEP68 (centrosomal protein 68)
- ATP6V1F (ATPase H+ transporting V1 subunit F)
- LUM (lumican)
- MIA2 (MIA SH3 domain ER export factor 2)
- BCAT2 (branched chain amino acid transaminase 2)
- ZNF335 (zinc finger protein 335)
- DMWD (DM1 locus, WD repeat containing)
- JAG2 (jagged canonical Notch ligand 2)
- NR4A3 (nuclear receptor subfamily 4 group A member 3)
- NOTCH1 (notch receptor 1)
- GAPDH (glyceraldehyde-3-phosphate dehydrogenase)
- DDX31 (DEAD-box helicase 31)
- KCNJ16 (potassium inwardly rectifying channel subfamily J member 16)
- RPS6KB1 (ribosomal protein S6 kinase B1)
- IGF1R (insulin like growth factor 1 receptor)
- LDLRAP1 (low density lipoprotein receptor adaptor protein 1)
- ALPG (alkaline phosphatase, germ cell)
- CCL25 (C-C motif chemokine ligand 25)
- TJAP1 (tight junction associated protein 1)
- ITCH (itchy E3 ubiquitin protein ligase)
- RASGRF1 (Ras protein specific guanine nucleotide releasing factor 1)
- ADH5 (alcohol dehydrogenase 5 (class III), chi polypeptide)
- TRIM13 (tripartite motif containing 13)
- DLX5 (distal-less homeobox 5)
- DICER1 (dicer 1, ribonuclease III)
- CLU (clusterin)
- ENSA (endosulfine alpha)
- AGL (amylo-alpha-1,6-glucosidase and 4-alpha-glucanotransferase)
- CDC20 (cell division cycle 20)
- INTS9 (integrator complex subunit 9)
- HSPH1 (heat shock protein family H (Hsp110) member 1)
- MELK (maternal embryonic leucine zipper kinase)
- ENTREP3 (endosomal transmembrane epsin interactor 3)
- TAX1BP1 (Tax1 binding protein 1)
- ST6GAL1 (ST6 beta-galactoside alpha-2,6-sialyltransferase 1)
- DRD2 (dopamine receptor D2)
- ARID4B (AT-rich interaction domain 4B)
- EML3 (EMAP like 3)
- LHCGR (luteinizing hormone/choriogonadotropin receptor)
- AOX1 (aldehyde oxidase 1)
- HSP90B1 (heat shock protein 90 beta family member 1)
- HTR3A (5-hydroxytryptamine receptor 3A)
- PGAM1 (phosphoglycerate mutase 1)
- HUS1 (HUS1 checkpoint clamp component)
- GCLC (glutamate-cysteine ligase catalytic subunit)
- IL22RA1 (interleukin 22 receptor subunit alpha 1)

Down-regulated or lower (26):
ABCC6 AK2 ALDH6A1 AP1M2 ARL6IP4 ASIC2 ATP8A2 B3GNT1 BIRC5 CASP10 CDH6 CHRNB1 CLN5 DHRS2 ETHE1 GATA3 GORASP2 HCG4B HLA-DMA HNRNPDL NMT1 QKI QTGAL SPDL1 TMCO1
VIPAS39

Gene list: CPC019 MCF7 6H-BRD-K46692335-10.0
